# Naïve Stimulated Trim28 Cd4 GSE140445 1

Organism: Mus musculus
Source: Enrichr library RNAseq Automatic GEO Signatures Mouse
Set type: genes differentially expressed between conditions of a GEO RNA-seq study

Up-regulated or higher (250):
Fstl4, G430049J08Rik, Trbv7, B4galnt4, Tns1, Eif4e3, Vps54, Gnpda1, Abhd5, Hdac11, Dnaaf11, Chst11, Gpr68, Gpm6b, Iqcg, Igf1r, Gm9845, Man1a, Eea1, RP23-385G14.1, Vmn2r98, Adgrb2, Rtl6, Cdc14a, Gpr34,
Zbtb38, Gm8752, Fam241a, Klhl6, Mvd, Syne3, Cd99l2, Mbd1, Zfp879, Dnajc15, Maged1, Icosl, Atp9a, Enc1, Ccdc102a, Rnf144a, Ramp3, Man2a2, Nars2, Gprin3, Rnf166, Tgfb3, Plin3, Kcna2, Sh3bgrl2,
Gstt1, Cfap53, Hdac4, Usp11, Abca6, Zfp972, Zdhhc2, Gm13459, Rgs21, Ephb6, Trpv6, Bmp7, Gm44245, Ccp110, Dclk2, Rtp3, Vmn2r-ps117, Acadm, Oplah, Zfp365, Chaf1b, Sipa1l2, Ift80, Dnah7a, Gm45226,
Slc25a24, Slc4a8, Traf1, Etfbkmt, Gm21909, Myo5b, Tcf4, Svopl, Abhd15, Abca5, Vmn2r97, Yes1, Art2a, Osbpl3, Xlr, Ddt, Abca1, Boll, Rbm38, Gm5590, Rnf135, Cdh1, Ddx3x, Gm44312, Gstt3,
Rnf122, Ldlrad4, Gstt2, Bcl2l14, Fntb, Nrp1, Tnfsf13b, Myo9a, Cthrc1, Adamtsl2, Shroom2, Cpm, Rap2a, Tnfrsf9, Zfp948, Zfp820, Tspoap1, Tmtc3, Wnt5b, Plscr1l1, Slc45a4, Zc3hav1l, Jmy, Gm11425, Gm37317,
Ttc7b, Ly6d, Ncoa7, 2610008E11Rik, Kctd12, Nol3, Zfp53, Pde11a, Pik3c2b, Zcchc3, Bend4, Slc66a3, Ins2, Or10ad1c, Trim36, Nod1, Cdr2l, Sytl3, Cap2, Cd200, Gm13416, Aox2, Trim24, Nrp2, Fchsd2,
Lyn, Bglap3, Dynlt1c, Adgrg5, Sall1, Nmral1, Ankrd55, Vmn2r110, Zfp52, Snx27, Ttc39b, Rab37, B4galt1, Gm13081, Tubb3, Slc35f2, Slc5a4b, Epc1, Tenm4, Cxcr5, Tesc, Trbv6, Pgpep1l, Ddr1, Gm2735,
Ugp2, Mindy3, Naaa, Ryr2, Cracd, Slfn10, Gpat3, Pltp, Atg4c, Gm12042, Lix1, Cfap20dc, Gm12783, Irf6, Txndc11, Cacna1b, Usp18, F12, Unc5c, Neurl3, Gm43089, Kcnf1, Plekha5, Morc3, Mboat4,
Sla2, Gm4956, Vmn1r65, Ccdc66, Dnah12, Wfdc2, BC064078, Hsd17b4, Zfp870, Gprasp2, Lysmd2, Snai3, Eipr1, Cyth4, Rims3, Dnah8, Gm14300, Chst15, Trim59, Dynlt1f, Scd2, Ttbk2, Zfp760, Vmn2r96, Fbxo27,
Trbv8, Rnf17, Arhgap24, Gm44821, Tnfrsf1b, Met, Prr5, Dop1b, Ppp1r26, Cep97, Cldn10, Gm5380, Atp1a1, Resf1, Tdrd9, Vmn2r10, Cyp2s1, Ankrd50, Gm11800, Gtf2ird1, Zfp354c, Gabrr2, Pou2af1, Zranb3, Gm14296

Down-regulated or lower (250):
1110032F04Rik, 1810049J17Rik, 1810055G02Rik, 4931440P22Rik, 4933408J17Rik, Adgre5, Adipor2, Adk, AIM1, Alkbh4, Ampd1, Ano8, Ap3m2, Arrdc2, Ass1, Atad3a, Atp10d, Atp6v1d, Atp8b4, B3gnt3, Bbc3, BC106179, Btg2, Bud23, Bzw2,
Ca12, CAAA01147332.1, Card19, Cbx7, Cd200r1, Cd200r3, Cd200r4, Cd55, Cd69, Cdh24, Cdipt, Chd7, Chil5, Cltb, Cox7a2l, Dapl1, Dbf4, Ddit4, Ddx43, Dennd2c, Dkc1, Dph5, Dsel, Dusp7, Ecm1,
Eef1a1, Eef1b2, Eef1g, Emc6, Epop, F2rl1, Fam111a, Fam234a, Fasl, Fcsk, Fdps, Filip1l, Fosb, Galnt6, Gbp2b, Gdf11, Gimap3, Gimap4, Gimap6, Gm10275, Gm10382, Gm14905, Gm15280, Gm15500, Gm17641,
Gm28661, Gm5511, Gm7536, Gm8369, Gpr183, Gsdmd, Gucd1, Gvin-ps6, Gvin1, Gvin4, H2-K2, Hdac10, Hexa, Hid1, Higd2a, Hspa1a, Hspa1b, Hspbp1, Hspe1, Icam2, Ier2, Ifi44, Imp3, Igfbp4, Ikbkb,
Il27ra, Il4ra, Il7r, Impdh2, Insig1, Iqgap2, Itgb3, Jun, Jund, Klhdc2, Klhl5, Klk8, Ldlr, Lipo3, Ltb, Malt1, Mapk11, Marchf6, Marveld2, Maz, Mfsd6, Mndal, Ms4a4c, Ms4a6b, Ms4a6d,
Mtx1, Myo10, Nacc2, Ndufaf4, Nle1, Nmnat1, Npm1, Nrros, Oas2, Ormdl3, P2rx4, Pde2a, Pex6, Phldb3, Pitpnc1, Pmm2, Pole4, Polg, Polg2, Pop5, Ppic, Ppp1r14b, Prg4, Prkar2a, Psen2,
Ptgfrn, Rab4a, Rack1, Rasgrp2, Raver2, Rexo5, Rhob, Ripor3, Rnaseh2c, Rnf43, RP24-560O24.2, Rpl10-ps3, Rpl10a, Rpl12, Rpl13, Rpl14, Rpl19, Rpl22l1, Rpl23, Rpl23a, Rpl28, Rpl30, Rpl32, Rpl34-ps1, Rpl35rt,
Rpl36al, Rpl36a, Rpl39, Rpl41, Rpl6, Rpl7a, Rpl8, Rpl9, Rplp1, Rps10, Rps12-ps3, Rps13, Rps18, Rps19, Rps2, Rps20, Rps21, Rps24, Rps25, Rps27, Rps27a-ps3, Rps27rt, Rps3, Rps3a1, Rps4x, Rps5,
Rps6, Rps7, Rps8, Rps9, Rpsa, Rpsa-ps10, Rrp12, S1pr4, Samd1, Sell, Serpini1, Sgms1, Sidt1, Sirt2, Sirt7, Slc16a10, Slfn2, Smim10l1, Sorcs2, Spice1, Srsf2, St6gal1, Taf1d, Tafa3, Tagap,
Tagap1, Tdrp, Tgtp1, Thy1, Tlr1, Tmem71, Trat1, Trbv21, Trbv24, Trib2, Trib3, Trim28, Trmt61a, Tspan31, Tuba1a, Uggt1, Usp2, Vipr1, Vopp1, Wdr4, Wdr75, Xylt2, Zfp593os, Zfp7

Study: GSE140445
